Catechol-195 mg/kg in Saline-Rat-Liver-3d
Rattus norvegicus, Enrichr library DrugMatrix

Set type: genes differentially expressed in rat or human cells and tissues after a compound
Resource: https://ntp.niehs.nih.gov/drugmatrix/

Up-regulated or higher (283):
A2m, Aadac, Abcb11, Acaa2, Acad8, Acadm, Auh, Ahcy, Akap4, Akr1c14, Amfr, Apoa1, Apoa2, Apoc1, Apoe, Arf4, Arl8b, As3mt, Tat, Atp5mc1, Atp6v0b, Bet1, Bnip3l, Bri3, Btg2,
C18h18orf32, C1h11orf58, C1qa, C2, C4bpb, C5h1orf50, Cd302, Cdc50a, Cdo1, Cdv3l1, Cert1, Cfi, Ciapin1, Cideb, Cipc, Cisd1, Cks1b, Cldn3, Clk4, Cltc, Cmbl, Col4a1, Cops9, Cox7a2l, Cox7b,
Cp, Cpt1a, Cstb, Ctsl, Cxcl1, Cxxc5, Cyp2a2, Cyp2c11, Cyp2c22, Cyp2e1, Cyp3a18, Cyp3a23-3a1, Decr1, Degs1, Depp1, Desi2, Dhtkd1, Dnaja2, Dnajb9, Uox, Dsp, Eef1b2, Eif2s1, Eif2s2, Eif4a1,
Emc3, Enpp2, Ethe1, F5, Fetub, Fgb, Fkbp5, Fmo1, Fmo3, Fmo5, Galnt2, Gbe1, Gchfr, Gda, Gdf15, Gdi2, Glul, Gnmt, Gnpnat1, Gpat4, Grpel1, Gsr, Gstt3, Hacl1, Hadh,
Hadhb, Hdip1, Herpud1, Hmgb1, Hmox1, Hp, Hprt1, Hsd3b7, Hspa8, Icam1, Il6r, Immt, Ipo7, Itih3, Itih4, Itpa, Ivns1abp, Jagn1, Kdelr2, Lamtor2, Ldha, Ldhal1, Lmbrd1, LOC100912041, LOC679725,
Lrp1, Lrpprc, Ltap1, Lurap1l, Manf, Marchf6, Mat1a, Mat2b, Mbl1, Mcee, Mdh2, Mfsd2a, Mpc1, Mrpl32, Mrpl53, Mrps23, Mrps30, Mrps31, Mrps35, Mrps7, Msrb1, Mtch2, Mtss1, Mtus1, Myadm,
Nap1l4, Ndfip1, Ndufs2, Necap1, Nedd4l, Cbfb, Nherf1, Nifk, Nipsnap1, Nipsnap3a, Nit2, Nme2, Nob1, Nr0b2, Nr1i2, Nudt21, Nudt4, Nupr1, Orm1, Osbpl9, Pbld1, Pccb, Pcsk6, Pfdn1, Pfdn5,
Pfkfb1, Pigu, Pkp2, Plau, Plbd2, Plpp5, Plrg1, Pnpla2, Pnpt1, Polg2, Ppa1, Ppcs, Ppif, Ppp1ca, Ppp2ca, Ppp3r1, Prdx4, Prkar2a, Prkd3, Proc, Psma2, Psma6, Psmb7, Psmd3, Ptgis,
Pxmp4, Rab11a, Ranbp9, Rarres2, Rbis, Rcl1, Rdh16, Retreg1, Retsat, RGD1561181, RGD1563521, RGD1565889, Rida, Rnf139, Rpl18, Rpl23, Rpl35a, Rpl39, Rps10, Rps17, Rps19, Rps20, S100a9, Sar1b, Sdhb,
Sdhd, Sds, Sec22b, Sec23b, Selenof, Serpina10, Serpina3m, Serpina3n, Serping1, Slc22a1, Slc25a33, Slc37a4, Slc4a4, Smim14, Snx5, Sorbs1, Srm, Ssr3, Stap2, Stat2, Stat3, Stradb, Stt3b, Tagln2, Tgoln2,
Timm10, Tm9sf2, Tmed7, Tmed9, Tmem14c, Tmem176a, Tmem205, Tmem256, Tmem38b, Tmt1a, Tns1, Tp53i13, Tspan12, Ttc1, Txn1, Ube2b, Ube2g2, Ugt2b15, Upb1, Uqcrc2, Usp5, Vmp1, Vps29, Washc3, Wbp1l,
Wdr11, Wdr12, Wfdc2, Yipf1, Yipf5, Zc3h15-ps3, Zeb1, Zfp354a

Down-regulated or lower (317):
Echdc1, Laptm4b, Emc10, Prodh2, Hnrnpm, Echs1, Arhgap8, Hmga2, Atp5mc2, Cth, Sult1a1, Pdia3, Larp7, Mrfap1, Aif1, Sumo3, Psmc1, Ip6k1, Rcbtb2, Slc22a7, Pgk1, RGD1564906, Abtb2, Cept1, Gclc,
Osgin1, Ndufb10, Tgm2, Rpl12, Il33, Fads1, Slc22a18, Cope, Napa, Dpp4, Psmd2, Faap24, Hal, Pabir1, Ddc, Lcn2, Sod1, Mvk, Aox1, Ang, Sod2, Rab38, Cyb5a, Psma5, Bkgd,
Cd14, Psmb10, Tpt1, Selenow, Pmvk, Psma4, Os9, Smad5, Sephs2, Psmb3, Scp2, Ugp2, Slpi, Gckr, Slc27a2, RT1-Da, Ephx1, Lhpp, Apoa5, Notch2, Atp6ap2, Slc25a10, Tprg1l, Khk, Dus1l,
Sccpdh, Atp5pb, Acy1, Pmpca, Tpsb2, Snw1, Acaa1b, Cyp2f4, LOC685548, Septin9, Abcc6, Popdc2, Nptxr, Chka, Adipor2, Lsr, Acsl1, Adtrp, Rai14, Mif, Gc, Fbxw5, Gsap, Glod5, Hpn,
G0s2, Canx, Acly, Sult2a1, C4bpa, Mag, Tsc22d1, Abhd14b, Etfb, Msmo1, Mst1, Zfp36l1, Enpp1, Clu, Tsen34, Ube2f, Nlgn2, Dab2ip, Dapk1, Pklr, Map2k5, Atp5po, Serpina3c, Hao2, Hmgcs1,
P4hb, Sparc, Ndufb7, Ghdc, Prph, Baat, Tubb4b, Ppp1r3c, Sypl1, Pck1, Psmg1, Fah, Vkorc1, Ca3, Serpind1, Rrp7a, Zfyve21, Tacr1, CES5, Otc, Acads, Fabp1, Pecr, Adora3, Cpb2,
Slco2b1, Pkdcc, Prdx1, Plbd1, Tmpo, Kank1, Lman1, Kmo, Acyp1, Rps15, Hsd17b6, Tst, Txnip, Spon2, Cyp4f6, Fdft1, Prelid1, Cxcl12, Nr1h3, Tle5, Akr7a3, Isca2, Tent2, RGD1565157, Inhbe,
Psmc2, Nr1h4, Gldc, Shmt2, Btf3, Psme1, Stbd1, Akr1d1, Hrg, Prlr, Hspa5, LOC120101643, Maob, Cd1d1, Insig2, Mvd, Dnajc12, SULT1C1, Slc25a25, Avpr1a, Kctd6, Pdia4, Fahd2a, Ebp, Crot,
Gsta2, Lamp2, Nrep, Gck, Agpat2, Aldh3a2, Smagp, Pgrmc2, Ssna1, Rfc1, Rpl10a, Fam120a, Selenbp1, Chst10, C9, Mtarc1, Pnrc1, Cyp51, Akr1a1, Samm50, Tcp1, Ivd, Gls2, Pgap6, C3,
Ibsp, Srd5a1, Fasn, Cdh1, Atp5f1a, Fbp1, Mal2, Fth1, Ppp4r3a, Ces1c, Hacd2, Papss2, Psma1, Nit1, Ttn, Pon1, Gucy1b2, Pemt, Slc6a13, Mfn2, Asic3, Arap1, Pgrmc1, Pnp, Comt,
Fgfr2, Shfl, Alb, Nsdhl, Csrp1, G6pc1, Ugdh, Vps51, Dnajc3, Mrps5, Cebpa, Sert1, Stac3, Rnase4, Sigmar1, Psme2, Slc10a1, St3gal6, Kcna2, Rnf130, Mgst1, Gjb1, Mgat4b, Copz1, Rpl10,
Kynu, LOC100125365, Haao, Ctsc, Ncl-ps1, Acss2, Rpl6, Hhex, Pts, Plaat3, Alad, Manba, Cpn1, Cisd3, Pkig, Lgals8, Katnbl1, Mtarc2, Tmem150a, Pon2, Oaf, Slc39a8, Rps11, Arhgef19, Jtb,
Acadl, Xpo7, Grhpr, Vtn, Gstm1, Gsta3, Dnase1l3, Cyp2c6, Mgat3, Carhsp1, Tsku, Pigr, Psmd4, Phb2, Banf1, Lypla2, Rps8
